Organism: Homo sapiens
Source: CM4AI KOLF21J CRISPRi Gene Perturbation Atlas, Harmonizome

Up-regulated genes (282):
KCNJ11, TRIM77, IRX1, GC, PCDHA6, ARSB, HPSE2, ABCC5, THPO, ZAR1L, CLEC18C, AANAT, EIF3CL, TMOD4, TMEM89, TSPAN19, CDR2L, NEU4, IZUMO4, KCNRG, BUB1, CDKN2A, MFSD6L, OLFM4, CFAP61,
FNDC9, MUCL3, B4GALNT1, PLSCR5, HARS2, NRIP3, SPEF1, EXOC1L, CFAP299, BMP3, KRTAP5-7, PCDHB13, LAMP2, EXO1, SEPHS2, LCOR, TM4SF20, ASCL3, PCDHGB5, ITGAD, SFTPD, AJM1, NT5DC4, IFITM10, ABCG5,
TFF3, INSYN1, PDS5B, LITAFD, MANSC4, ENTPD8, ABCA13, THAP2, GNAT2, TNFRSF19, MBOAT4, USP46, CAPN14, TMOD2, GRAMD2A, HIGD2B, GNMT, ZSCAN31, CTAGE9, PTGER2, NFE2, CD160, PRSS55, CPTP, CD48,
AVL9, ZNF843, ADCY4, NAALADL1, HAO2, PARD3, NLRP3, SLC6A7, USPL1, C1QL2, FNDC8, LRRIQ1, KLF4, SLC35B2, ITGB3, ZNF461, NOX1, IL1B, TMEM238L, HERC4, CCDC74B, HOOK2, HIC1, SSBP4, IFNGR1,
SH3YL1, CCDC166, CABCOCO1, ALS2, GBA3, DCTN6, PTP4A1, ADAMTS8, BARX2, UQCRH, TM7SF3, SYNGR4, CELF6, ZNF581, OR4M2, CDKN2B, C22orf15, SCRG1, BHLHA15, TEX13C, TAF7L, DPP9, HSPH1, HRH4, APLNR,
ITGA10, MLLT10, GPT, TOMM20L, TESPA1, SHISA2, DNAAF19, SERPINB2, SHISA7, SCAMP5, TRAF3IP3, DNASE2B, CNBP, MDGA2, HSPA5, IFI16, LRRC72, MLKL, APOH, LRRC69, LYNX1, ALX1, ANXA13, CCDC60, SMDT1,
CCNO, TMSB15C, TMIE, TMEM53, SLC13A1, BEND7, EVI2A, NLRP10, ABCG4, KRTAP5-2, TEKT5, GNLY, IRX5, CHST5, GDF7, NOTUM, SERPINE1, CCDC154, EIF1, GIMAP2, MARCOL, NXPE2, GPR179, RPL3L, VWA3A,
CPEB2, ESM1, STX11, CCDC198, H2BC15, ARHGDIB, BARX1, DNAI7, IL9R, THTPA, CIRSR, PITX1, RRP7A, ARNT2, BRDT, TNMD, PPM1G, ESYT2, NHLRC4, SLC6A18, ULBP1, PTGR3, PIEZO2, AMDHD1, ZC3H3,
CNOT2, MCHR1, ZNF429, C2orf66, PCSK4, CACNG1, GFI1B, CIMIP1, ABCA8, SPATA31G1, HMX3, NIPAL4, PCDH1, SHD, ZPLD1, NKPD1, ASB4, PKD2L1, SMO, CAMK2A, ITK, CRIPT, AKR7A3, CFAP52, OR52N2,
TEKT1, FAM169A, PHACTR2, RB1, FAM186A, SH2D6, DCAF4, KLHL33, VWA3B, BMP4, VSTM2L, PTPRH, SLC10A4, AKR1B15, ZFP36, SPDYE2B, AKNAD1, TLR10, GOLGA8R, DCAF12L1, CFHR5, EPHB3, IFI27, RAD54B, PLET1,
IZUMO1, TEX36, NRG1, OSBPL9, ECI1, DAW1, GRXCR2, ITPKB, BEST3, KLHL28, GYG2, VSIR, MINAR2, GPD1L, CCDC121, ALDOB, CIMAP2, PON1, GOLGA8A, HAMP, NTN5, HMGCLL1, SPANXB1, STOML3, SIRT7,
LOC112694756, SLC26A9, GRM6, GABRP, GNAT3, HSH2D, PLA1A

Silenced gene: SNUPN
